BRD-K41429297_-666_A375_6.0_h_10.0_um
Homo sapiens, Harmonizome dataset LINCS L1000 CMAP Signatures of Differentially Expressed Genes for Small Molecules

Set type: small molecule perturbation
Association: gene-small molecule associations by differential expression of gene following small molecule perturbation
Measurement: gene expression by L1000 assay

Increased expression (18):
1060P11.3, ASNS, CBS, DDIT4, DEFA5, DHRS2, DLK1, H2BC8, HMOX1, IGL, JCHAIN, MT1E, PCK2, PMAIP1, PSAT1, SLC38A1, TFF3, XBP1

Decreased expression (3):
- CLEC11A (C-type lectin domain containing 11A)
- CTSH (cathepsin H)
- RNH1 (ribonuclease/angiogenin inhibitor 1)
